# BRD-K64800655_PHA-793887_HS578T_24_h_1.11_um

Organism: Homo sapiens
Source: Harmonizome dataset LINCS L1000 CMAP Signatures of Differentially Expressed Genes for Small Molecules
Set type: small molecule perturbation
Association: gene-small molecule associations by differential expression of gene following small molecule perturbation
Measurement: gene expression by L1000 assay

Increased expression (115):
1060P11.3 A2M ABHD6 ADM AHNAK2 AK4 AKAP8L ANO10 ANXA4 ATP2B4 BCL6 BHLHE41 BNIP3 BNIP3L CA12 CCDC85B CD24 CDCP1 CFB CKAP4 CLU COL11A1 COXFA4L2 CPE CRABP1
CTSB CXADR CYB5R1 DARS1 DDR1 DDX41 DEGS1 DERL1 DNAJB9 DPP4 EMC3 ENO2 ERO1A F12 FAM162A FAM216A FGG FKBP14 FKBP1A GAA GALNS GCLC GOLT1B GUK1 H2AC6
H2BC12 H2BC12L H2BC5 HILPDA HK2 HP HSPA1A HSPB8 ICAM3 IFI27 INSIG2 IPO13 ITFG1 ITGA3 KRT19 LAMP2 LAPTM4B MAF MARCHF6 MMD MXI1 MZB1 NCF4 NDRG1 ORM1
P4HA1 P4HA2 P4HTM PDK1 PDZK1IP1 PECAM1 PGC PGK1 PON2 PRR7 RPL31 RXYLT1 S100A8 S100A9 SDC4 SELENOP SHC1 SLC16A3 SLC2A1 SOX9 SPAG4 SPINT2 STN1 TESC TGFA
TGFBR2 TLCD3A TM4SF1 TM9SF4 TMEM158 TMEM45A TMEM59 TNNT1 TPST2 TRAPPC6A TRPS1 UBXN4 VPS35 XPNPEP1 ZNF395

Decreased expression (145):
PBK KLF6 TACC3 CDCA4 HMGB1 LIG1 ASPM FERMT2 BCLAF1 CADM1 PLK1 THBS1 DDIT4 GARRE1 DMD FEN1 SORL1 TTK C2CD5 SOX4 CFLAR CEP55 LGR5 INSIG1 SIRT1
SLC7A11 HMGB2 MCM3 PLSCR4 APOBEC3B GFOD1 MGP HNRNPA0 HMOX1 HAS2 NRG1 AURKB SPC25 DKK1 TLE4 MCL1 ANXA2 TUBB FEZ1 HNRNPA1 CDC20 CCNA2 GCH1 U2SURP FOXM1
MYBL2 HNRNPH1 NR2F2 KIF15 EFEMP1 TUBB4B ME1 KIF4A SRSF5 TOP2A PBX1 WNT5A NSMAF INHBA SLC25A6 CYTH1 UBE2C CDKN2C NIBAN1 JADE2 HNRNPH3 NEDD9 MKI67 EZH2 TRMT5
IRS2 FUS PRC1 KIF18B CENPF COL3A1 PSRC1 SFPQ SYT1 HMGN2 H2AZ2 SFRP4 KLF2 IL7R CXCL10 H2AX NUCKS1 ALDH1A1 DAPK1 NAP1L1 ATF5 YKT6 NCAPG DEK TMEM47
PDGFRA TAGLN LBR SYNCRIP PSD3 NUSAP1 KIF11 SULF1 TSPAN8 MCM7 GABBR2 BLMH TMSB15A CDCA3 CDK1 STMN1 CENPE MCM5 PSMB8 HSPA8 SMC4 PCLAF LMNB1 CCNF COL5A2
TCF4 TMPO DAZAP2 GAL PSAT1 SMC3 SRSF3 KIF20A RRM2 MID1 CIRBP NBN PITX1 MEIS2 PPP2R3C SERPINB9 NDC80 FASN RHOBTB3 HOXC6
